PP-242
Homo sapiens, Enrichr library LINCS L1000 Chem Pert Consensus Sigs

Set type: genes differentially expressed after treatment with a drug or compound
Resource: https://maayanlab.cloud/sigcom-lincs/#/Download

Up-regulated or higher (238):
GALNT12, BPHL, BEX1, SOD2, DCLK1, MAB21L1, KDM6A, PAN2, ZNF665, FOXO3, TMC5, NRN1, RPL13, TNFRSF21, RSRP1, SETD2, BHLHE41, LBH, IMPDH2, GNA14, ACSM3, FOXO4, KLF5, AHNAK, RBM47,
EIF3M, EIF3F, AMT, OXTR, MKRN1, ARL6IP5, TESMIN, HSD17B11, TRIM44, RPS5, CD59, RESF1, HMGB2, TWSG1, MYLIP, NCK1, GJA1, NID2, PNRC1, IL6R, COG7, FXR1, FNBP1, CCNG2, CTSO,
ARL4D, MMP9, SYT1, MARCKS, CD44, GLUL, BASP1, TSC22D1, RPL3, RPL39L, HOOK2, TOMM20, RAB9A, NPEPL1, CP, ADD3, PTPRK, RPL14, SLC34A2, CDH11, MEIS1, SMC1A, TSPYL5, BRD8, NBPF10,
ICA1, VCL, ADAM28, TMBIM6, ZNF83, RBM5, KLHL24, EIF4A2, PTPRN2, PFDN5, SCGB2A1, GRB7, OPN3, IGBP1, GNAQ, ZNF43, CUL4B, FTH1, BBOF1, NUP85, LY75, EFNA1, PDGFC, MDK, VCAM1,
NISCH, TFPI, CHL1, CEP192, AMPD3, MYO6, THOC2, PABPC4, CHMP1B, UBXN7, PPID, SOX4, DALRD3, ARID4B, R3HDM2, RAB13, ANGPT2, POLG2, SWAP70, DUSP4, CCNB1IP1, MBNL2, TRIM14, GLG1, CAMLG,
ECPAS, PGAP3, ZNF217, TUT7, EIF2S3, ARMCX1, CYP4B1, PER2, CITED2, SELENOP, LIMS1, FAM8A1, RAB40B, ZFPM2, DGLUCY, HEATR1, BCL6, MTA1, ZBTB38, OAZ2, PIP, ZNF277, LPAR2, TEX10, OBSL1,
PCBP2, RPS9, MLPH, CCNG1, NOP53, TBC1D9B, COL10A1, IVNS1ABP, ERBB2, COLEC12, LETMD1, RBMX, LMO2, LPAR1, SPINK2, HOXC6, DEPP1, ZNF264, BTN3A1, ENTPD3, RGCC, SAT1, HBP1, CPB1, PPBP,
PRAME, ACOT13, BCL11A, PTGS1, SPATS2, MED24, LTA4H, SLPI, GRAMD1C, KRT5, RFC2, OXA1L, HSPA1A, ARID5B, PCMTD2, TXNIP, SCGB2A2, SPIN1, EHF, NMRK1, LXN, ABCB7, F2RL1, CAMK2N1, TNFAIP2,
TSPAN5, RSL1D1, SAP18, CLDN10, BTN3A3, FAM117A, CRK, MMP11, DAPK1, VPS13C, LRBA, SCGB1D2, TCEA2, PPP2R5C, NT5E, TFPI2, NUP153, RARRES1, LTF, ALDH3B2, ANXA6, LAMA3, EEF2, USP4, SCYL3,
IRS2, ATP5MC2, S100A8, WDR19, HOXA5, RBP1, PTX3, EIF4B, KHDRBS3, NVL, CTR9, SPARC, ESR1

Down-regulated or lower (246):
ABCB6, ACOT7, ACTC1, ADRM1, AFP, AGT, AHSG, AKR1B10, AKR1C1, AKR1C2, AKR1C3, ALB, ALDH1A3, AMD1, APOA1, APOA2, APOB, APOC3, APOD, APOH, APOLD1, ARG2, ARHGDIB, ARHGEF2, ASS1,
ATF5, ATG101, ATP6V1D, AZGP1, BAG2, BST2, C4BPB, CADM1, CALML5, CCDC86, CCL4, CCNB1, CCNE1, CCNE2, CD36, CD9, CDC25A, CDC45, CDH2, CDKN1A, CEBPG, CFH, CHAC1, CHPT1, CKB,
CLIC3, CLTB, COA3, COBLL1, COL14A1, COL15A1, COL2A1, COL9A3, COTL1, CRP, CRYAB, CTPS1, CTSC, CXCL14, DDA1, DDIT4, DES, DTL, DUOX2, DUSP3, DYNLT3, EBP, ECHS1, ECM1, EIF4EBP1,
ELN, ELOVL6, EPHX1, EXOSC4, FABP1, FAM162A, FASTKD3, FBLN1, FGF13, FHL1, FOXF1, FXYD5, FZD6, GABRE, GALE, GDF15, GHR, GINS2, GLRX2, GLRX3, GLS, GOLT1B, GOT1, GPC3, GPER1,
GPM6B, GPX2, GSTM2, GSTM3, GYG1, GZMB, HBEGF, HES1, HHEX, HIGD1A, HK2, HNRNPAB, HOMER1, HSPB7, HSPB8, ID1, ID3, ID4, IFI27, IGFBP3, IGFBP5, IL13RA2, IL32, INPP5A, IQGAP2,
ISG15, JCHAIN, KCTD5, KDELR3, KIF14, KIT, KLK11, KRT18, L1CAM, LGALS3BP, LUM, LYZ, MAF, MAP1A, MCAM, ME1, MGP, MICALL1, MMP12, MMP3, MOCOS, MSRB1, MTHFD2, MTMR2, MYBL2,
NACC2, NAT1, NCAM1, NDUFA9, NDUFS6, NEBL, NEDD9, NES, NFIL3, NQO1, NR2F6, OLFM4, ORM1, ORMDL2, OSTM1, PAK1IP1, PCCB, PCK1, PCOLCE2, PCP4, PDE3B, PFN1, PFN2, PGC, PHLDA1,
PHLDA2, PIK3R3, PITX1, PKM, PLA2G2A, PLAC8, PLBD1, PLOD2, PNP, POLE2, POLR2I, POLR3K, PPARG, PPIC, PPP1R3C, PREB, PTGIS, PXDC1, RAB5IF, RAD51, RAD51AP1, RANBP1, RBP4, REG1A, REG1B,
REG3A, RHOBTB3, RRP15, S100A11, S100A6, S100B, S100P, SAR1B, SCML1, SCRG1, SDF2L1, SLC2A6, SLC7A5, SLCO4A1, SLN, SMCO4, SMTN, SNX4, SOAT1, SOX10, SRM, SRPRB, SST, STOM, SYNM,
TF, TFRC, TGFB1, TGFBI, TIGAR, TIMP4, TMEM100, TMEM267, TPD52, TPI1, TPSAB1, TUBG1, TXNDC9, TYMP, UCP2, UGDH, UMPS, UPP1, WFDC1, ZDHHC6, ZIC1
